Organism: Homo sapiens
Source: Harmonizome dataset Tahoe Therapeutics Tahoe 100M Perturbation Atlas
Set type: drug perturbation
Association: gene-drug perturbation associations by differential expression of gene following drug perturbation
Measurement: gene expression by RNA-seq

Increased expression (100):
FLNB, GAPDH, MBNL1, CLU, MYOF, CD44, FNDC3B, SMAD3, MSN, APLP2, TRIO, VCL, DOCK5, MYH9, BCL2L1, KTN1, H1-0, TGM2, RPS8, KRT17, FOXO1, POTEF, LDHA, GPRC5A, ITGA2,
PICALM, ANKRD33B, TSC22D1, NRG1, PHLDB2, PTK2, LNPEP, ARHGAP29, PRELID2, NFAT5, CAMK2D, TBC1D8, SEPTIN9, RPLP2, TXNIP, ATP2B4, RPS25, UBC, NFATC2, UBE2H, RPL21, TOP2A, RPS21, MCL1, LAMA5,
RPS12, PHLDA1, ANKRD28, CAPRIN2, DDAH1, HIVEP2, CDKN2A, ITGA6, MBNL2, ANXA1, TPX2, S100A10, NAMPT, DSTN, JMJD1C, SLC38A2, NCEH1, ARRDC3, NAB1, EFHD2, SEMA3C, CRIM1, KMT2E, FNIP1, CTNNA1,
RPS13, SRRM2, KRT6A, AKAP13, RICTOR, ALDH3A1, VMP1, RBM39, HSP90AB1, ESYT2, EMP1, EIF4G2, PPFIBP1, BCAR3, CSDE1, RPL37, SLTM, SERTAD2, PLEKHA1, TLN1, HSP90AA1, TPI1, ASH1L, EEF1A1, INTS6

Decreased expression (100):
- TIMP3 (TIMP metallopeptidase inhibitor 3)
- CD55 (CD55 molecule (Cromer blood group))
- RAI14 (retinoic acid induced 14)
- ABI3BP (ABI family member 3 binding protein)
- TPT1 (tumor protein, translationally-controlled 1)
- PDE4D (phosphodiesterase 4D)
- ATP1B1 (ATPase Na+/K+ transporting subunit beta 1)
- MTSS1 (MTSS I-BAR domain containing 1)
- HSPA5 (heat shock protein family A (Hsp70) member 5)
- ZMYND8 (zinc finger MYND-type containing 8)
- PTMA (prothymosin alpha)
- ST3GAL6 (ST3 beta-galactoside alpha-2,3-sialyltransferase 6)
- SCD (stearoyl-CoA desaturase)
- SULF1 (sulfatase 1)
- IGF2 (insulin like growth factor 2)
- HLA-B (major histocompatibility complex, class I, B)
- SULF2 (sulfatase 2)
- TMSB4X (thymosin beta 4 X-linked)
- CALB1 (calbindin 1)
- PSD3 (pleckstrin and Sec7 domain containing 3)
- ERGIC1 (endoplasmic reticulum-golgi intermediate compartment 1)
- FTH1 (ferritin heavy chain 1)
- RPL34 (ribosomal protein L34)
- THBD (thrombomodulin)
- BZW1 (basic leucine zipper and W2 domains 1)
- SLC35F3 (solute carrier family 35 member F3)
- LAMC2 (laminin subunit gamma 2)
- RIGI (RNA sensor RIG-I)
- WARS1 (tryptophanyl-tRNA synthetase 1)
- KCNK1 (potassium two pore domain channel subfamily K member 1)
- CAVIN1 (caveolae associated protein 1)
- HIVEP3 (HIVEP zinc finger 3)
- IFIH1 (interferon induced with helicase C domain 1)
- ERO1A (endoplasmic reticulum oxidoreductase 1 alpha)
- FBXO11 (F-box protein 11)
- HLA-E (major histocompatibility complex, class I, E)
- SEMA4B (semaphorin 4B)
- DDX17 (DEAD-box helicase 17)
- GBE1 (1,4-alpha-glucan branching enzyme 1)
- UTRN (utrophin)
- LAMB3 (laminin subunit beta 3)
- IL1RAPL1 (interleukin 1 receptor accessory protein like 1)
- SQSTM1 (sequestosome 1)
- PTGIS (prostaglandin I2 synthase)
- ENOSF1 (enolase superfamily member 1)
- AHNAK (AHNAK nucleoprotein)
- RPL35A (ribosomal protein L35a)
- PTPRB (protein tyrosine phosphatase receptor type B)
- AFF3 (ALF transcription elongation factor 3)
- SLC14A1 (solute carrier family 14 member 1 (Kidd blood group))
- GNAS (GNAS complex locus)
- LMO7 (LIM domain 7)
- KCNMA1 (potassium calcium-activated channel subfamily M alpha 1)
- PARP4 (poly(ADP-ribose) polymerase family member 4)
- GNAQ (G protein subunit alpha q)
- RABGAP1L (RAB GTPase activating protein 1 like)
- RALA (RAS like proto-oncogene A)
- CUX1 (cut like homeobox 1)
- DOK5 (docking protein 5)
- ARHGAP5 (Rho GTPase activating protein 5)
- SESTD1 (SEC14 and spectrin domain containing 1)
- ZFHX3 (zinc finger homeobox 3)
- PIR (pirin)
- SH3RF3 (SH3 domain containing ring finger 3)
- PGK1 (phosphoglycerate kinase 1)
- MPHOSPH8 (M-phase phosphoprotein 8)
- MEF2A (myocyte enhancer factor 2A)
- HMGB1 (high mobility group box 1)
- STC1 (stanniocalcin 1)
- CELSR1 (cadherin EGF LAG seven-pass G-type receptor 1)
- PTTG1IP (PTTG1 interacting protein)
- SERPINB1 (serpin family B member 1)
- PLTP (phospholipid transfer protein)
- ZFP36L1 (ZFP36 like 1 zinc finger CCCH-type)
- SMYD3 (SET and MYND domain containing 3)
- IL1B (interleukin 1 beta)
- RASA3 (RAS p21 protein activator 3)
- RNF168 (ring finger protein 168)
- RPLP1 (ribosomal protein lateral stalk subunit P1)
- DDX60 (DExD/H-box helicase 60)
- CNTNAP3 (contactin associated protein family member 3)
- SLC25A36 (solute carrier family 25 member 36)
- PAIP2 (poly(A) binding protein interacting protein 2)
- PRKAG2 (protein kinase AMP-activated non-catalytic subunit gamma 2)
- HSPG2 (heparan sulfate proteoglycan 2)
- PLIN2 (perilipin 2)
- FOXC1 (forkhead box C1)
- IFIT2 (interferon induced protein with tetratricopeptide repeats 2)
- LAMA4 (laminin subunit alpha 4)
- TRIM56 (tripartite motif containing 56)
- ACSS2 (acyl-CoA synthetase short chain family member 2)
- ANKIB1 (ankyrin repeat and IBR domain containing 1)
- B4GALT1 (beta-1,4-galactosyltransferase 1)
- ARPC5 (actin related protein 2/3 complex subunit 5)
- HERC4 (HECT and RLD domain containing E3 ubiquitin protein ligase 4)
- MT1X (metallothionein 1X)
- FDPS (farnesyl diphosphate synthase)
- NANOS3 (nanos C2HC-type zinc finger 3)
- NCF2 (neutrophil cytosolic factor 2)
- ZRANB2 (zinc finger RANBP2-type containing 2)

Gene set: LY-2584702 (tosylate salt)_Hs 766T
LY-2584702 (tosylate salt) perturbation in Hs 766T cell line (Tahoe Therapeutics)
